Set: A549 SRT3025 HCL 1ΜM 72H
Species: Homo sapiens
Database: Enrichr library Sciplex Drug Perturbation Signatures 2025
Set type: genes differentially expressed after treatment with a drug or compound
Resource: https://jaspar.elixir.no/

Up-regulated or higher (500):
GLB1, KLF3, ARFGAP3, TMEM230, ASPHD1, CALU, ATXN3, MON2, FAM13B, CA8, SMOX, SOS1, GRAMD1B, TCF25, NFX1, TANC2, COMMD1, CPEB4, DYNC2I1, PAWR, LAMA5, ITCH, SEC22A, LRP8, KLF7,
FOSL1, SHANK2, RICTOR, ATP8B1, INO80, ITPRID2, TGFBI, SLC9A8, UIMC1, DOCK5, ESYT2, CP, RSPO3, TNRC6A, OSBPL1A, OSMR, FN1, PPP2R5A, RC3H2, SINHCAF, CLYBL, SERPINB1, TC2N, SLC2A13, MGA,
TTC17, SPPL3, GAB2, LIMCH1, DDX46, SBF2, ARHGEF3, AXL, UBXN4, DCBLD1, PDXK, CLDN2, HMBOX1, SNX9, MUC5B, LRRFIP2, GPRIN3, NRG1, FAM227A, CALR, LYRM4, TLK2, PPP1R12A, TMOD3, FBXO11,
HELZ, PXMP2, RASEF, PIP5K1A, SNAP25, SLC22A3, DUSP16, TEX9, ARL5B, PTS, VPS51, CUL3, LPP, BICRAL, SEC14L4, CNOT4, MIDEAS, CYB5B, EML4, TNKS2, PACS1, EDEM3, PRKCA, SFXN5, SRP54,
THSD4, AGAP1, SLC38A2, G3BP1, NF1, PDLIM1, PTP4A2, IAH1, MPV17, OPHN1, GNAI1, SEPTIN9, PCED1B, TMEM181, SOS2, PMEPA1, TBC1D23, ZNF33A, USP40, SPATA6L, PTBP3, MLLT3, ABTB2, MYO1D, PRKX,
MCU, ZMYM5, DSCAM, ATG5, BMP6, EXT1, UTRN, CRYBG3, ZMAT4, SCMH1, SLC16A3, ZSWIM6, PATJ, PTPN12, RPS23, SPACA6, DENND5A, ARL5A, MEF2D, DENND5B, CD59, NINL, RAB3GAP1, MAGI2, PUM2,
COL5A2, PLAUR, RARS1, XPO7, DENND4C, TNFSF15, MZF1, RPN1, PM20D1, ANKMY1, PCGF5, TNFRSF10B, RELB, ENSA, APPBP2, ANK3, RIN2, TULP3, EHBP1, WSB1, NCOA6, N4BP2, CEP112, SHLD2, GNAQ,
SVEP1, SSH1, SATB2, GBE1, DIAPH2, SLC23A1, HERC2, PRKCSH, PITPNC1, UBE2Z, SMAD2, FGA, USP49, GOSR1, BAZ2B, P4HA1, FER, PAQR5, RPRD2, KYNU, CTBP2, MAPK6, IRAK2, DNM1, CSTPP1,
TRIOBP, YWHAQ, NR4A1, EGLN1, YIPF6, ETNK1, TRIM33, MICU1, UBE2H, MKLN1, SLC35F5, NBAS, GTF3C1, FARP2, FGG, FANCC, NCKAP5, NR1D2, UACA, MAP1B, UBR5, PLPP3, GGNBP2, AGFG1, SEC63,
TLK1, GOLGB1, TPM1, DUSP5, HP1BP3, RAI14, IGBP1, FAM177A1, UBTD2, MAML3, SEMA3C, IL1R1, SREBF2, FGFR1, ANXA4, SGPL1, RPL28, ANXA2, ATE1, HOMER2, ARHGAP26, PBRM1, SH3D19, RBM6, MBTD1,
NSD1, PDIA3, IGF1R, SCD5, KEAP1, GFM1, RABGAP1L, RABGAP1, PRKAG2, SND1, MTDH, PCDH9, CTNND1, SLC39A8, GRB10, BICC1, PGRMC2, CFH, LCMT1, CAMK2N1, POC1B, SHLD1, COL4A6, LGR4, GALNT10,
BCAS1, LGALS3BP, FNDC3B, ACTR2, STRN3, PDK4, CST3, HNRNPC, ALCAM, CPLANE1, THEM4, GFPT1, OTUD5, AVPI1, CCDC125, MAP3K5, PPP2CB, UBR4, SEC23IP, CLIC4, SLTM, CNTNAP3, ZNF26, FAM107B, RNF19A,
SYT17, PIKFYVE, USP9X, EPC1, INO80D, CSGALNACT1, EVA1C, PHF20, PLS3, AKAP9, PTGS2, FAM168B, SRGAP1, ELF2, WWP1, PGK1, ITFG1, LARP4B, PCCA, TCP1, NEDD9, EPS8, TBC1D8, GULP1, MTHFD1L,
UBP1, RIMKLB, EFNA5, MYO10, SEC31A, MORF4L2, LTBP1, ZNF331, PAPSS2, CHD6, ITGB5, ERN1, IGFBP4, SRBD1, FANCL, MAP3K2, NOL3, PITPNM2, PER2, TARBP1, METTL16, SCFD1, ACAD10, CORO1C, UPF3B,
KATNAL1, ARHGAP5, MACF1, PTPRM, ATP9A, RHEB, PROCR, PCNX2, WDR72, FAM193A, BASP1, MUC5AC, PARD3B, CRIM1, NTN4, MPG, SSR3, ST6GAL2, KMT5B, CHKA, TENM3, APIP, TFPI, UBN1, ENAH,
OGA, EIF2AK3, DOCK1, DYRK1A, EPS15, RAP1GAP2, KLHL5, UGGT1, RPAP2, JARID2, IGSF1, TMEM50B, NFAT5, PLA2G4A, VRK2, ABHD17C, SEPTIN6, CNTNAP3B, NRF1, PTPN3, PRKD2, ATP2A2, CPPED1, AFF1, ATF7IP,
PPP4R3A, SEL1L3, MAGT1, GNB5, ARHGAP12, CBR4, SNRNP70, SIN3A, PAPPA, LRP6, UBE2K, CYRIB, GPCPD1, ATOSA, ARFGEF1, TPT1, ATP5MF, BCAS3, DSCAML1, FZR1, ATRN, IGFBP3, HIP1, PLPP1, FGB,
ENOSF1, SMOC1, LPGAT1, FYCO1, BRWD3, ARHGEF28, GRK5, LRMDA, WDFY2, SCARB1, RPS6, PRKRIP1, MNAT1, FCGBP, AKAP12, ARIH1, SEC23A, PSD3, TMC7, ENTPD4, TMEM41B, TXNRD1, IQSEC2, SRSF4, CTNNA1,
OSBPL9, ABCC3, MTOR, RBM39, SVIL, DENND1B, TGFBR2, UBASH3B, SYNE2, PRPF38B, ETF1, PICALM, B4GALT1, TSG101, PCBD2, PANK2, TMEM39A, RNASE1, TRMT11, SLC30A5, RAB1A, MACROD2, RHPN2, GRAMD1A, ERC2,
MTCL1, NBEA, JAK1, MAPK8, EFTUD2, CCSER2, MAP4K3, ANKLE2, TP63, ZFHX3, RETREG3, SENP6, LITAF, P3H2, BTBD9, ARB2A, RPS16, KANSL1, DGUOK, SMURF2, MBNL1, MGLL, ITPR2, PCM1, SERINC1

Down-regulated or lower (498):
AARS1, ABCC2, ABCC5, ABHD12, ABTB3, ACACA, ACTG1, ACTL6A, ACTN1, ACTN4, ACTR3, ADCY8, ADGRG6, ADIPOR2, AFAP1, AFG2A, AGR2, AHI1, AK1, AKAP1, AKR1B1, AKR1B10, AKR1C1, AKR1C2, AKR1C3,
ALDH1A1, ALDH2, ALDH3A1, ALDH3A2, ANAPC16, ANKRD11, ANKS1A, ANP32B, ANXA1, AP1G1, AP1S3, AP3B1, APBB2, APRT, ARHGAP18, ARHGAP32, ARHGAP35, ARID4A, ARIH2, ARL15, ASH1L, ASPH, ASPM, ATAD2, ATAD2B,
ATG7, ATP1A4, ATP2B1, ATRX, AURKA, B4GALT4, B4GALT5, BAZ1B, BCAT2, BICDL1, BLM, BLMH, BRCA1, BRCA2, BRI3BP, BRIP1, C2CD3, CADM2, CADPS2, CALD1, CALM1, CAMKMT, CAPN2, CARMIL1, CASK,
CBX5, CCAR1, CCDC47, CCDC88A, CCND1, CCND3, CCNY, CD81, CDC123, CDC25B, CDC25C, CDC27, CDC42BPA, CDK12, CEACAM6, CELF1, CENPB, CENPF, CENPP, CHAF1A, CHCHD3, CHD7, CHD8, CHLSN, CHORDC1,
CHST11, CKAP4, CLEC16A, CLIP2, CLPTM1, CLSTN1, CLTC, CNKSR3, CNNM1, CNTN1, COA1, COG5, COMMD10, COX8A, CPA6, CPLX2, CPSF2, CSE1L, CTSD, CUX1, CYP4F11, DBF4B, DDOST, DDX52, DHDDS,
DIAPH1, DIAPH3, DIP2A, DIP2B, DIS3L, DLG1, DLGAP4, DMXL1, DNAJC5, DNMT3A, DOCK10, DPY19L1, DPYSL2, DSG2, DST, DTNB, DUSP4, DYNC1LI1, ECT2, EEA1, EIF1AX, EIF2S2, EIF3B, EIF3I, EIF4G1,
ENO1, EPB41L1, EPB41L4A, EPB41L5, EPHA6, EPHX1, EPN2, EXOC2, FADS2, FAM168A, FANCA, FANCI, FAT1, FBXL5, FBXO17, FBXO21, FLNB, FLOT1, FMNL2, FOXK1, FOXP1, FTH1, FTL, FTO, G6PC3,
GALNT2, GAPDH, GCLC, GDI2, GGH, GLG1, GNE, GNPDA1, GOLGA8B, GPBP1, GPD2, GPRC5A, GPS1, GPX2, GRB2, GRIN2B, GRIPAP1, GRN, GTF2IRD1, GYS1, H3-3B, HACD2, HADHA, HDAC4, HEATR5B,
HECW1, HIF1A, HIPK2, HMGA2, HNRNPA2B1, HNRNPU, HNRNPUL1, HPGD, HSP90AA1, IGF2BP1, IGF2BP2, IGF2BP3, ILF3, IMMP1L, INCENP, INPP4A, INVS, JPT1, KATNBL1, KCNH8, KCNK5, KDELR1, KDM3A, KDM6A, KIF14,
KIF21A, KIF5B, KMT2A, KNTC1, KRT18, KRT19, KRT7, KRT8, KRT81, LAMC1, LARP1, LARP4, LARS1, LBR, LDLR, LGALS12, LIPH, LMNA, LOC112694756, LRIF1, LRRK1, LTBP4, MAGI3, MALT1, MAP2K1,
MAP2K6, MAP3K20, MAP3K9, MAP7, MAPKAP1, MARCHF6, MARK3, MCM4, MCM7, MED12, MED27, MEGF9, MEIS2, MELK, MFHAS1, MGST1, MISP, MKI67, MORC4, MPRIP, MTREX, MTX2, MUSK, MYH10, MYL6,
MYO18A, MYO19, MYO1E, NAMPT, NAP1L4, NARS2, NCAPG2, NCOA3, NEMF, NFIA, NHSL1, NME7, NMT1, NPLOC4, NQO1, NR3C1, NR6A1, NRCAM, NRIP1, NSMCE2, NT5C2, NUDC, NUP160, NUP210, OCIAD1,
OLA1, OSBPL10, PCDHB16, PCSK5, PDCD11, PDE10A, PDE3A, PDE4D, PDZD8, PECR, PFN1, PHF21A, PHGDH, PHRF1, PKM, PLCE1, PLD3, PLEC, PLEKHA7, PLXND1, PNPT1, POLA1, POLR1A, POLR2A, POLR2L,
POTEF, PPIB, PPM1G, PPM1H, PPP3CA, PRAG1, PREPL, PRKDC, PROS1, PRPF40B, PRRC2B, PRRC2C, PSAT1, PSMA7, PSMD5, PTCD3, PTPN4, PTPRJ, R3HDM1, RAB10, RAD18, RAD51B, RAVER2, RBFOX2, RBFOX3,
RBM26, RBM47, REEP5, RFWD3, RFX7, RHOT1, RNF213, RNF38, RNF43, ROBO1, ROCK2, RPL30, RPL37A, RPL7A, RPLP1, RPLP2, RPS11, RPS15, RPS17, RPS19, RPS2, RPS20, RPS5, RPTOR, RSBN1L,
RSL1D1, RTN3, RUFY1, RUVBL2, S100A10, S100A4, S100A6, SBNO1, SCAMP3, SCD, SCLT1, SERPINE1, SETD5, SH3KBP1, SH3PXD2B, SIK3, SKP1, SLC25A12, SLC25A13, SLC25A17, SLC25A3, SLC2A6, SLC38A1, SLC38A10, SLC3A2,
SLMAP, SMAD5, SMIM44, SNRPA, SNRPD2, SNX8, SPECC1, SPG11, SPG7, SPTBN1, SQSTM1, SRPK2, SRRM2, ST3GAL3, STEAP2, STIM1, STK32B, STK4, STX8, SUMF2, SUPT5H, SUZ12, SYNGR2, TALDO1, TANGO6,
TAOK1, TASOR2, TBC1D5, TCEA1, TCF7L2, TFCP2, THRB, THSD7A, TIMELESS, TMEM192, TMSB10, TNFAIP8, TNFRSF10A, TNS3, TOM1L1, TOP2A, TOP6BL, TPR, TRIM37, TRIM56, TSC2, TSEN2, TSPAN4, TSR1, TTC23,
TUBA1B, TUBB, TUBB4B, TUBGCP3, TXN2, U2SURP, UBC, UBE2R2, UBL4A, UBR3, UBTF, UCK2, UROS, USP15, USP24, USP32, USP8, VCAN, VCL, VCP, VDAC1, VGLL4, VIRMA, VMP1, VPS13B,
VTA1, VTI1A, WDHD1, WDR1, WWC2, WWOX, WWTR1, XIAP, XPO1, XRCC5, XRCC6, YWHAG, ZBTB38, ZCCHC7, ZCCHC8, ZFR, ZMIZ1, ZMYM2, ZNF507, ZNF518A, ZNF609, ZNRF3, ZRANB3
